Gene list: BRD-K44743425
Species: Homo sapiens
Database: Harmonizome dataset LINCS L1000 CMAP Chemical Perturbation Consensus Signatures
Set type: small molecule perturbation
Association: gene-small molecule associations by differential expression of gene following small molecule perturbation
Measurement: gene expression by L1000 assay

Increased expression (193):
PUS7L FUBP3 C9orf40 APOBEC3B PHACTR2 SHQ1 FYB1 TRDMT1 ADGRL4 CNN3 FZD7 SBNO1 GTF3C4 CA14 GLOD4 GLUD1 CHST11 ARHGAP12 S100A7 CASD1 OTUD7B KLF12 SACS CARD9 KPNA4
P3H2 ACAP1 TIMM8A RNASEH2B PFKFB2 DLEU1 SYCP2 AGO3 SH2B3 TGFB2 CD177 MRPL35 TMEM38B GIT2 CD2AP ABL1 DRC9 KRT24 PDE5A ABCA1 CLCN4 PDE8B FABP5 FOXE1 KLF9
ENTR1 MAK16 PARK7 ERAP1 HMGA2 CDC7 C11orf71 ABCB7 CNGA1 RSU1 UBR2 GCNT2 ERCC6L GLIPR1 GFRA2 PPAT NRAP EPHX2 KDM3B SNHG14 FAM114A2 INTS3 ARMCX4 EIF2B1 MORF4L2
LINC00939 TMEM147-AS1 TOR1AIP1 CCDC88C STAC PGC HES1 UST TCP10L3 MRPL49 SOCS5 SMCO4 KCTD3 NSUN6 ENSA PPARGC1A GPD1L BLM MOCS2 VCAM1 MTARC1 IKZF5 MAP3K1 EN1 CAAP1
TSPYL4 CD1E SLC9A2 IQGAP2 GLS CDKL1 SLITRK5 TXLNG ANKRD27 ATP4B CTSG SRSF3 DUOX1 PTP4A1 GPR65 MAP7D3 LOC202181 SIKE1 PSME4 PSRC1 CACNA2D1 MTHFR MRPL2 YME1L1 ONECUT2
HMGN5 RAG2 DXO ARB2A UBP1 ITGB1 CDC27 QTMAN GOT2 NUDT15 FAM234B ACSS3 SMC6 PLAAT2 DHRS7B PDSS1 HSD3B2 IL1RAPL1 SLC22A4 PARP8 USPL1 FASTKD1 IGSF1 APIP C1orf54
KRT16 LMO1 BMPR1B RBM14 ATXN7L3B THBD MINAR1 RPL23AP7 RNF5 FAM110D PLA2G3 UBAC1 USP10 MBNL3 TAF1B LIN7A UBASH3A SEPHS1 DMXL2 SLC37A4 ITGB2 KDELR3 MIS18A SRRD C1QA
TRIB2 SNX16 CD5L CNN1 B4GALT1 CYP2R1 SDHAF3 PDK4 CD1B DCAF16 CHFR TAAR3P GLRA1 NR5A2 LY6G5C LRP6 CREB1 MTPAP

Decreased expression (235):
HSP90B2P, ITGB5, SPTBN2, CBR1, RASSF7, STK25, PGR, TJP3, LIG1, FARP2, FMR1, RAE1, H2BC12, NUP62, LRPAP1, EMX2, PDYN, FBXW12, CHODL, CLDN3, IL20RA, LAMP5, MMP14, KIF3B, STX1A,
MSLN, PRKD2, SCNN1A, TRAPPC6A, ZNF701, BHLHE41, WT1-AS, PRSS21, TINAGL1, SLC35H1, PLXNB1, ZNF611, HOXB6, ZNF816, UNC119, RPL19, PLLP, SLC30A1, DAPP1, PLEKHG3, NUP210, SOX4, KLK6, KLK8, KCNMB3,
ATXN1, TMEM40, PADI3, HAUS2, ESR1, IGF1, KIAA0040, BLCAP, TSEN34, BCL9, APOL1, ASRGL1, SMARCD2, CUEDC1, ARL4D, GDF10, APOL2, RNF185, COL17A1, HOXB5, LIMS3, SCD5, ZNF835, KIF5A, DUSP4,
ST18, LAMTOR2, PHLDA3, PTGIR, RAB17, PHF20, RAB40B, KLK10, HMGCL, SPTLC2, BLVRA, RUNDC3A, PODNL1, SLC6A20, CD70, CBLC, CLEC11A, ABHD11, TFCP2, GSTT1, SEMA3C, PPP1R16B, SYN1, INF2, ZNF212,
PICK1, ARHGEF5, HDAC11, NCOA6, ELF3, HNRNPF, XRCC1, LY6E, PELI1, OR2S2, PAQR4, CARHSP1, NTSR2, MFSD11, PLCG1, SPATA2, CP, TIMM17B, PRPF31, NPIPB3, ZSCAN16, CD200, PQBP1, ARHGDIG, PTK2B,
TAOK1, KLK11, IER5, TAS2R13, PALM, SERPINA1, SCN3B, STK17A, E4F1, ZNF721, RUFY2, NFRKB, RBM5, GDF15, WNT2, RGCC, AHNAK2, PIGT, RNF43, ABL2, ST14, PKP3, TMEM143, NDUFA10, GABPB1,
LRRC8E, DENND3, MYRF, CALHM2, SLC26A6, TMCC1, ETS2, LGALS14, KCNK15, MUC16, SFTPC, KMT2A, SCAND2P, SFTPA2, GPR153, BAZ2B, BSN, IL9R, ZNF419, RASSF9, PLXNA2, NT5E, PDCD6, RPL29, ZNF264,
PTHLH, RBBP8, OR1E1, SPAG4, URGCP, RAD9A, GORASP2, CLUHP3, DIP2A, SCRIB, ZNF528, FBXW7, RPS25, CSNK1G1, SYT13, GUSB, PLCB1, PRPF19, DEPDC1B, LAMA5, SOX17, LAMC2, ZNF35, AREL1, ZNF224,
CFI, UNC93B1, ASF1B, PAFAH1B3, ZNF428, CEP170B, ZNF337, DOHH, TUBA3D, GREB1, ZNF160, NDUFS6, GCNT3, TRPC4AP, CRYBB2P1, TBC1D8, RBM10, MFAP4, TMEM120B, ZNF839, ZNF629, TUT1, C14orf93, ZNF135, IRS1,
ERAP2, EMD, PRSS22, HNRNPDL, FKBP2, AOC1, IKBKG, BCL2L1, SLC12A9, TMPRSS4
